CPC017 MCF7 24H-pd 407824-10.0
Homo sapiens, Enrichr library LINCS L1000 Chem Pert

Set type: genes differentially expressed after treatment with a drug or compound
Resource: https://clue.io/

Up-regulated or higher (82):
ACAA2 ADAM17 ADCYAP1 ADH5 AKR1B1 AKT1 ALDH3A2 ALDH7A1 ALG12 ALOX5AP AMACR AMDHD2 ANXA2P1 ANXA2P2 APEH ATP2B1 ATXN2L B9D2 BAHCC1 BHLHE40 BLCAP CCDC144A CCR9 CD47 CDC20
CDC40 CDKN2D CEP68 CEP76 CFH CLN8 CLU COPZ1 CTNNAL1 CYP2R1 DDX31 DLEC1 DTL EI24 EMG1 ENDOU ENSA FAM149B1 GLI2 HSPA1L HTR5A IFNGR1 ITFG2 ITGB4 KAT7
KRIT1 L1CAM LMO4 MIA2 MISP NOTCH2 OLFML2B PECR PLPBP PRDM5 PRPF18 PRY PSMD10 PSPH PTK2B PTPN12 RAD50 RRAGA SH3BP5 SLC27A3 SYK TAF1A TBC1D1 TMEM106C UBQLN2
ULK2 XK XRCC4 ZSCAN5A ZSWIM1 ZWILCH ZWINT

Down-regulated or lower (65):
- TIMM17B (translocase of inner mitochondrial membrane 17B)
- CES3 (carboxylesterase 3)
- CD47 (CD47 molecule)
- ADAM5 (ADAM metallopeptidase domain 5 (pseudogene))
- ATP5MJ (ATP synthase membrane subunit j)
- CD7 (CD7 molecule)
- DKK3 (dickkopf Wnt signaling pathway inhibitor 3)
- FRAT2 (FRAT regulator of Wnt signaling pathway 2)
- GFI1B (growth factor independent 1B transcriptional repressor)
- TFDP1 (transcription factor Dp-1)
- GPX7 (glutathione peroxidase 7)
- CCDC40 (coiled-coil domain 40 molecular ruler complex subunit)
- ARMC8 (armadillo repeat containing 8)
- GMIP (GEM interacting protein)
- GPATCH3 (G-patch domain containing 3)
- CD86 (CD86 molecule)
- MYL9 (myosin light chain 9)
- BTN3A1 (butyrophilin subfamily 3 member A1)
- ARL1 (ARF like GTPase 1)
- DPY19L1 (dpy-19 like C-mannosyltransferase 1)
- ASB1 (ankyrin repeat and SOCS box containing 1)
- APAF1 (apoptotic peptidase activating factor 1)
- DNAJC4 (DnaJ heat shock protein family (Hsp40) member C4)
- ANXA3 (annexin A3)
- COL4A6 (collagen type IV alpha 6 chain)
- FERMT2 (FERM domain containing kindlin 2)
- FGF18 (fibroblast growth factor 18)
- TGFBR2 (transforming growth factor beta receptor 2)
- DCPS (decapping enzyme, scavenger)
- BABAM2 (BRISC and BRCA1 A complex member 2)
- ATP2A3 (ATPase sarcoplasmic/endoplasmic reticulum Ca2+ transporting 3)
- CAPRIN1 (cell cycle associated protein 1)
- ELMO1 (engulfment and cell motility 1)
- GPR161 (G protein-coupled receptor 161)
- EED (embryonic ectoderm development)
- OXCT1 (3-oxoacid CoA-transferase 1)
- EGFR (epidermal growth factor receptor)
- SHB (SH2 domain containing adaptor protein B)
- CYP1A1 (cytochrome P450 family 1 subfamily A member 1)
- APOOL (apolipoprotein O like)
- CDKL5 (cyclin dependent kinase like 5)
- TRAPPC6A (trafficking protein particle complex subunit 6A)
- CCDC33 (coiled-coil domain containing 33)
- DCP1A (decapping mRNA 1A)
- GUCY1A2 (guanylate cyclase 1 soluble subunit alpha 2)
- ZC2HC1C (zinc finger C2HC-type containing 1C)
- ACOT13 (acyl-CoA thioesterase 13)
- KIFBP (kinesin family binding protein)
- ADGRB3 (adhesion G protein-coupled receptor B3)
- ALDH6A1 (aldehyde dehydrogenase 6 family member A1)
- ATP6V1D (ATPase H+ transporting V1 subunit D)
- LAGE3 (L antigen family member 3)
- DAXX (death domain associated protein)
- ICAM3 (intercellular adhesion molecule 3)
- CDH18 (cadherin 18)
- ACOX1 (acyl-CoA oxidase 1)
- PTPRC (protein tyrosine phosphatase receptor type C)
- STAT5B (signal transducer and activator of transcription 5B)
- ADCY1 (adenylate cyclase 1)
- GAP43 (growth associated protein 43)
- COL5A1 (collagen type V alpha 1 chain)
- ACTB (actin beta)
- DEGS1 (delta 4-desaturase, sphingolipid 1)
- WIPF2 (WAS/WASL interacting protein family member 2)
- DUSP3 (dual specificity phosphatase 3)
